Set: CB-30-KN11_1uM
Species: Homo sapiens
Database: Harmonizome dataset NIBR DRUG-seq U2OS MoA Box Gene Expression Profiles
Description: Dose=1uM, Sardomozide, SAMDC inhibitor targeting AMD1 (Novartis, 9576789)
Link: https://pubchem.ncbi.nlm.nih.gov/compound/9576789
Set type: drug perturbation
Association: gene-drug perturbation associations by differential expression of gene following drug perturbation
Measurement: gene expression by RNA-seq

Increased expression (3):
- CDPF1 (cysteine rich DPF motif domain containing 1)
- C12orf57 (chromosome 12 open reading frame 57)
- RPLP1 (ribosomal protein lateral stalk subunit P1)
